CPC013 ASC 24H-BRD-K03176945-10.0
Homo sapiens, Enrichr library LINCS L1000 Chem Pert

Set type: genes differentially expressed after treatment with a drug or compound
Resource: https://clue.io/

Up-regulated or higher (131):
ABHD2 AFM ANXA2P1 ANXA2P2 APEH APOOL AQP1 ARID1A ARID4B ARL2BP ARPC4 ATF1 ATF7IP ATG10 ATG3 ATP2A3 ATP6V1E1 BAHCC1 BCL2L1 BDH1 BEND5 BMP6 BRAP C6orf62 CACNB1
CALU CAPN6 CAPZA2 CASP1 CASP10 CASP6 CAST CCDC33 CD40 CD44 CD63 CDC14B CDC40 CDK17 CEP135 CHCHD7 CHD3 CIB2 CRB1 CREBBP CREBZF CRLF3 CUL9 CYP2A7 CYP2R1
DCP1A DCUN1D4 DHRS2 DNAJA2 DOK4 DRD1 EDN1 EDRF1 ELK1 ELL EMC7 ENPP1 EPCIP ERBIN EXO5 EYA2 FAM234B FBLN1 FN1 FNDC4 FOXD2 GAPDH GET1 GINS2 GLUL
HDGFL3 HFE HIGD1B HLF HLTF HNRNPH2 HNRNPH3 HSPA8 IFNA2 IGF1R IL1RN JAK2 KCNF1 KIRREL1 L1CAM LARP1 LMX1B MELK MOK MSX1 MYO1F NEDD4L NFX1 NOP14-AS1 NOX4
NTRK2 OPLAH OTUB1 PAIP1 PAN2 PFKL PLXNC1 POU3F3 PPAN PPARD PPP1R7 PRDM2 PRDX3 PROS1 PUM2 RBM12B RENBP RFXANK RRP12 RXYLT1 SLC66A2 ST6GAL1 ST6GALNAC2 SUV39H1 SYK
TCP10L3 TSKU WDR26 WIPF2 YWHAE ZNF443

Down-regulated or lower (101):
CPNE6, BCKDK, MVB12B, WASHC3, CRIPT, CALM1, PWP1, ACTB, HCG4B, CAPN6, IL12A, PTPRC, DYNLT3, TERF1, CNOT1, DKFZP434A062, CUL4B, NPRL3, PTCD1, ANKRA2, FAM50A, PIK3R3, CADM3, EVA1B, EPAS1,
COL11A2, ZNF821, ABCF2, EAF2, ADD3, LRRC75B, CA14, COQ4, CLDND1, EIF4EBP1, TCP11L1, UBR7, TANC2, TALDO1, PLEKHH3, MYCBP2, BEX4, ADGRE5, PYGL, SIGLEC8, C6orf47, SLC19A4P, RASGRP2, CDKN1A, LINC00574,
KLHL21, DHFR, TCAF1, JPT2, BCL10, STX4, JMJD7, CCL17, RADX, GRM4, NOP14-AS1, NPHP4, RAB21, CRELD1, WDR83OS, HNRNPL, TDRD3, AP3S2, EIF3M, COL4A3, MAIP1, GJD2, FOXM1, CLEC10A, CFAP68,
IDUA, SPICE1, DCAF8, CNOT6, MTNAP1, APOC4, NALF2, NFIL3, C1GALT1, CILP, CNPPD1, PIK3C2B, FRMPD4, NRF1, ABCA8, ZNF862, CTSE, BRD4, COLGALT2, GUF1, PPP1R14B, CARD8, EFCAB11, CAP1, ALOX5AP,
DUSP4
